# CPC015 MCF7 24H-brazilin-10.0

Organism: Homo sapiens
Source: Enrichr library LINCS L1000 Chem Pert
Set type: genes differentially expressed after treatment with a drug or compound
Resource: https://clue.io/

Up-regulated or higher (126):
ATP8B3, USP14, CTBS, ABCA5, MVB12B, TBC1D1, CCR9, SMC1A, DSTNP2, TANK, COL4A3, HDGFL3, CEP76, EPHA7, VWA7, FH, TAFAZZIN, FDFT1, NALF1, ATRX, PMM2, DICER1, ASRGL1, HNF4G, ATRAID,
KNL1, C11ORF48, BHLHE40, BUB1, EPHA3, PTK2B, MIA2, ITGB3, CYLD, MPC2, PKP3, ARHGEF3, APEH, BHMT, ADRA1A, TLCD3A, DNAI2, CENPI, CCL25, HEBP1, CEP68, CTSS, PPWD1, CAV2, PLCE1,
CPD, AASS, EIF4E, ATP11B, CDH10, AMZ2, GRM1, CD47, ARHGAP25, SH3BP5, ZWINT, ETV2, PROS1, CHRNA9, ATP6V1C1, FGF5, LMO4, MAPK1IP1L, PPAN, EP300, PTPN6, CACNG4, ESR1, CTBP2, NOSIP,
LOXL1, DDX18, F13B, GPC1, CD81, ARF6, GABRB3, MPIG6B, CLDN7, ANKRA2, PAX4, DYNLT1, NUP62, CDHR1, ANKRD12, CAV3, AKR1B1, CFH, SLC27A3, FBXL12, SYNGR3, CAPZA2, ANP32A, ABCA1, EEF2,
UBQLN2, CDC42EP4, BNC2, TM9SF2, ASB4, AMACR, HNRNPH2, JPT2, KCNK1, CDC40, CLN3, AK2, MISP, HGD, ATP6V1E1, RAC2, ARHGEF10, SPDL1, HNRNPDL, BIK, STIMATE, TCP11L1, ACTG1, ERLIN1, ADH5,
AMT

Down-regulated or lower (210):
AASDHPPT, ACOX1, ACRV1, ACTB, ACTR5, ACVR1B, ADAM5, ADCY1, ADGRA2, ADI1, AHCYL2, AKTIP, ALAD, AMD1, AMH, ANKHD1, ANKLE2, ANKRD27, ANXA3, APAF1, APOE, APPBP2, ARHGAP33, ARHGAP35, ARHGDIB,
ARHGEF40, ARL1, ARL6IP4, ARMC8, ARSB, ASB1, ATF5, ATIC, ATN1, ATP2A3, ATP5MJ, ATP6AP2, ATP6V1D, ATP8B2, ATP9A, ATXN2L, BABAM2, BAZ2A, BCAP29, BCKDHB, BCL6, BTN3A1, C2CD2, CACNG1, CACNG2,
CALHM2, CAPN9, CAPNS1, CAPRIN1, CASK, CASP10, CCDC33, CCDC88A, CCDC91, CCL22, CCL8, CCNK, CD164, CD24, CD47, CD7, CD84, CDC14A, CDC14B, CDC16, CDC25A, CDC27, CDH18, CDH2, CDHR5,
CDK16, CDK2, CES3, CLEC5A, CLIC4, CLTC, CMPK1, CNOT4, COA1, COCH, COL4A6, COL5A1, COX7A2, COX7B, CPNE3, CPSF7, CRYBB1, CXCL2, CYP1A1, CYP2C9, CYP51A1, DAXX, DBR1, DCAKD, DCP1A,
DDX27, DEGS1, DENND1B, DGCR6L, DHX34, DLX4, DNAAF1, DNAJA2, DPT, DUSP3, DUSP4, DYNLL1, EGFR, EID1, EIF1AX, EIF4G1, EIF5A, ELAVL1, ETF1, FBRS, FBXW4P1, FGF18, FGFR2, FLAD1, FRAT1,
FRAT2, FUBP1, FXYD3, FZR1, GABBR1, GABRA5, GAR1, GAS7, GFI1B, GJB3, GK, GML, GNAQ, GNAS, GNB3, GNB5, GPATCH3, GPLD1, GPM6A, GPR161, GPX7, GUCY1A2, H2AC4, H2AC8, H2BC5,
HBB, HNRNPC, HUNK, HUS1, IKBKB, IL1B, IL1R1, IMPDH1, IPO13, ITGB5, KCNA2, KCNK15, KIF14, KIFBP, KRT31, LAGE3, LAMP1, LBR, LINC01565, LPCAT4, LRRC41, LSR, MAPK9, MIF, MLLT11,
MOG, MPP3, MTCL1, MYL9, NAV2, NPY4R, NR4A3, NRCAM, NRIP3, NRSN2, NRTN, OXCT1, P2RY13, P2RY2, PHC1, PIP4K2B, PPIA, PPP1R14B, PRKCI, PRUNE1, PSMB10, PSME2, RETREG2, SACK1E, SATB1,
STAT5B, TAX1BP1, TBC1D13, TFDP1, TIMM17B, TRAPPC6A, USP7, WDR83OS, WIPF2, ZKSCAN4
